Organism: Homo sapiens
Source: Harmonizome dataset LINCS L1000 CMAP Signatures of Differentially Expressed Genes for Small Molecules
Set type: small molecule perturbation
Association: gene-small molecule associations by differential expression of gene following small molecule perturbation
Measurement: gene expression by L1000 assay

Increased expression (21):
- BRCA1 (BRCA1 DNA repair associated)
- MYC (MYC proto-oncogene, bHLH transcription factor)
- CXCL14 (C-X-C motif chemokine ligand 14)
- CHEK2 (checkpoint kinase 2)
- AHNAK2 (AHNAK nucleoprotein 2)
- RRAGD (Ras related GTP binding D)
- NOLC1 (nucleolar and coiled-body phosphoprotein 1)
- CALCA (calcitonin related polypeptide alpha)
- SLC39A8 (solute carrier family 39 member 8)
- TYRP1 (tyrosinase related protein 1)
- DTL (denticleless E3 ubiquitin protein ligase adapter)
- CCND1 (cyclin D1)
- MTHFD2 (methylenetetrahydrofolate dehydrogenase (NADP+ dependent) 2, methenyltetrahydrofolate cyclohydrolase)
- PSMG1 (proteasome assembly chaperone 1)
- OLFM1 (olfactomedin 1)
- TBC1D16 (TBC1 domain family member 16)
- HES1 (hes family bHLH transcription factor 1)
- HPRT1 (hypoxanthine phosphoribosyltransferase 1)
- IGLL1 (immunoglobulin lambda like polypeptide 1)
- IGFBP3 (insulin like growth factor binding protein 3)
- FABP7 (fatty acid binding protein 7)

Decreased expression (13):
RNH1, MEIS2, S100A10, KRT8, SCAND1, RAI14, TFPI2, CA2, CST3, PLCB1, COL4A5, MIR22HG, NRIP1

Gene list: BRD-K83194053_4-(2-(6-chloroquinazolin-4-ylamino)ethyl)phenol CU-00000000029-2_VCAP_24.0_h_10.0_um
